Organism: Homo sapiens
Source: Harmonizome dataset LINCS L1000 CMAP CRISPR Knockout Consensus Signatures
Set type: gene perturbation
Association: gene-gene associations by differential expression of gene A following perturbation of gene B
Measurement: gene expression by L1000 assay

Increased expression (250):
OXA1L, CCN2, PCNA, KRT14, RGCC, RPS4Y1, HSPA1A, IL1RN, GABRP, SMCO4, TNFSF10, CDKN1A, ANXA3, ECM1, ZNF185, MX1, COG7, KRT15, GPX1, SERPINB5, ISG20, S100P, KRT23, NPIPB3, RFTN1,
SLC25A6, SPRED2, SH3TC1, DNAJB6, HMGCS1, INHBA, LTF, MTUS1, KRT5, TFAP2C, MAFB, GSTP1, GALNT6, PSMB8, ZMAT3, CIAO3, THBS2, CSTA, ALDH1A1, SAT1, BBOX1, EDN1, CCNB1IP1, SERPINB2, MMP9,
KRT7, GPRC5A, ITGB1BP1, PHLDA1, PDE4B, TRIM29, SGCE, AKAP12, H2AC25, SNHG32, ATOX1, PLAAT3, RIN2, RRAGD, BGN, SLC31A2, ACSL1, AHNAK2, CALML5, MVP, ITGA6, KDM5D, IFI27, PXDN, CX3CL1,
CSRP2, ZBED2, HSPB1, SLC6A14, AEBP1, NOX4, MUC5AC, DDR2, AZGP1, SOX9, CTDSPL, EFNA1, RGS13, MPHOSPH8, H1-0, ZNF91, PSAP, ABLIM1, NSDHL, GRB7, STATH, PLEKHS1, EEF1D, IFIH1, BAMBI,
C5AR1, ABCG1, ALDH1A3, IFI44L, UBE2L6, EGR1, OSBPL10, TNFSF4, PELI1, CDK14, TBC1D8, INHBB, ACTA2, KLF6, ASAP2, OCRL, DNTT, SDC1, PDZD2, CMAHP, KRT17, TRIM14, STK39, KLK10, GPNMB,
RHCG, SPARC, H2AC6, ARHGEF10, MGLL, AKR1A1, SQSTM1, PROM1, FABP5, PSMB9, TRIM22, STAG3, CLCA2, CXCL10, TMEM131L, CDS2, SPRR1B, HIGD2A, ARHGDIB, OSBPL2, CD52, SP100, CD58, MT1X, PLK3,
GMDS, TNFRSF10B, EMP1, OAS1, RASSF2, AHCY, PSCA, EZR, COL10A1, COCH, NUPR1, ITGB4, MMP10, KCNK1, PODXL, KCNN4, SULT1C2, TESC, CD55, RAB11FIP1, BFAR, ATF3, H2BC5, EIF3K, CD9,
TAP1, RPS14P3, POLDIP2, TPM4, NEBL, CD59, TRIM16, PPP1R15A, GPI, TACSTD2, YTHDF1, TSPAN1, SLC7A7, CAST, CHST15, ID3, EPRS1, SIRPA, VNN2, POLR1D, LGALS9, BIK, COX7A1, BAX, SSR3,
KLHL24, GMPR2, BPHL, HERC6, LMCD1, GPR137B, MRPL34, RSL1D1, CLEC11A, AMPD3, ST6GALNAC2, S100A7, SP110, CLDN10, TMEM230, CD79B, BSPRY, ZNF277, FRMD4B, DRAM1, SPHK1, AEN, EPHA2, CXCL9, CAPG,
HBEGF, SCAND1, MUC5B, CARD10, PEG10, CTSD, S100A14, SERPINB1, ATP6V1F, IFRD1, TCTA, TNFAIP2, GTF2F1, UBAP2, MET, MBD2, S100A2, NBEAL2, SCEL, PLAUR, ABHD11, IGBP1, FXYD2, PTPRK, COPE

Decreased expression (249):
GRIA2, OLFM4, CCNB1, GPM6B, SLC26A2, BEX1, SLC75A1, RNASE1, TGFBR3, NELL2, RHOBTB3, TFPI2, MAP7, CPA3, SEMA4C, MT1M, COL4A5, MYBL1, RCAN2, PCSK1, KRT19, AKAP7, SNAP25, HPGD, PPP2R5E,
SUB1, ABCA8, ENPP4, JCHAIN, PBX1, PLA2G2A, PHACTR2, NCAM1, PDZRN3, ESR1, SLC26A3, DEFA5, PSAT1, ADAMTS1, ZG16, ADH5, UGT2B17, PCP4, TXNDC9, DNAJC12, BAG2, PPP3CB, TENT5A, SLC39A8, LGALS13,
NEFH, SFTPA2, SELENBP1, SLC25A24, SLC37A4, KRT20, MICAL2, STMN2, NTS, LAPTM4B, TSPAN7, GPM6A, PRDX2, LEPR, REG3A, TMEM158, ANP32E, MOCOS, PTP4A2, ACSM3, ADGRL3, CLCA1, CTNNAL1, NPY1R, GSE1,
DEFA6, TPSAB1, NEO1, SORD, TFF3, GPA33, KRAS, RTN1, SPINK1, PDGFRA, TENT5C, FABP1, PPA2, MATN2, PNMA1, CHKB, NOVA1, BCHE, CPS1, SETBP1, CHGB, MAD2L1, SLIT2, CASP1, FUT8,
DCLK1, NBPF10, LGR5, SFTPB, QSOX1, KCND3, APLP2, SLC39A6, KIF2A, TRIP13, C4BPA, CPM, MAOA, DNMT1, NOTCH2, HAUS3, PBLD, PBK, CX3CR1, PIK3R1, SERPINI1, SLC4A4, KLRB1, DNAJB14, PAX6,
FAM117A, PTP4A1, THAP12, GUCA2A, FOXF2, MBOAT7, NDNF, HMGN5, LPCAT1, MFAP4, CHP2, FOXA1, ENPP2, HMGB2, PRKCB, TSPYL1, ZEB2, CIT, SLC30A1, COL6A2, FOXF1, SGPP1, HMGB3, PTGIS, TGOLN2,
CPB1, LOC283683, REV1, SLC20A1, CA4, KIF5B, MS4A12, HLTF, OIP5, MDFIC, HMGN3, PIP4K2A, CCR2, EMP2, COL14A1, CASP10, SATB2, ANK2, NEMP1, RTF1, ADD1, CD302, CDKN2C, BNIP3, AHNAK,
NPTX1, ZIC1, SLC2A4RG, DHX15, UGT2B15, H2AZ2, CRKL, FRYL, SI, METAP1, GREB1, CTSZ, UBE2E1, GSTM3, PRC1, TRPV2, MAP2K6, ESYT1, AKR1C3, AQP8, TNPO1, NECTIN3, LUM, EMP3, BLTP1,
MAN1A2, PLA2G12A, MSX1, REG1A, LEF1, ATP2B4, CDC7, TMEM35A, COQ2, ELOVL5, CBX5, PID1, CDK17, SST, PTPN4, GOLGA8A, TTC3, DPYSL3, RBM15, ANKS1A, NUCKS1, MAN2A1, CLPX, MAPK6, GCLC,
CTH, LMNB1, SELENOP, GLIPR1, INSM1, RTN4, G3BP2, FAM8A1, MARS1, HEPH, STON1, ATP1A2, LEFTY1, PTCH1, ACSL5, SYT1, SEC23A, LRP8, PFN2, CACNA1A, CBS, CCL11, ZWILCH, REEP1

Set: RSKR
ribosomal protein S6 kinase related (NCBI Entrez Gene Database, 124923)
Link: https://ncbi.nlm.nih.gov/gene/124923
